Organism: Homo sapiens
Source: Enrichr library LINCS L1000 Chem Pert Consensus Sigs
Set type: genes differentially expressed after treatment with a drug or compound
Resource: https://maayanlab.cloud/sigcom-lincs/#/Download

Up-regulated or higher (248):
ABCA8, ACADSB, ADAMTS3, ADGRG6, ADGRL2, ADIRF, ADO, ADRB2, AHNAK, AHR, AKAP12, ALDH1A1, ALDH1A2, ALDH1A3, AMIGO2, ANKRD6, ANXA10, APOC1, APOL1, AQP3, ARG1, ARHGAP29, ARHGDIB, ARHGEF10, ASF1A,
ASRGL1, ATF5, BCHE, BGN, BICD1, C2CD5, C7, C9, CALML3, CASP10, CAV2, CCDC86, CCL5, CCNB2, CD14, CD8A, CD93, CDK6, CDKN2C, CDO1, CEP57, CFH, CFI, CLCA2, CLEC11A,
CLEC2B, CLU, CNPY3, COL14A1, COL3A1, COPS7A, CRIP2, CROT, CRP, CSGALNACT1, CST7, CSTA, CTSW, CX3CR1, CYP26B1, CYP2C18, CYP39A1, CYP3A5, DAPK1, DCXR, DEFB1, DEGS1, DMD, DMXL1, DOCK4,
DTL, DYNC1H1, ELK3, ELP1, ERG, F2R, F2RL1, FABP5, FBLN5, FGFR3, FKBP1B, FRMD4B, FSCN1, FXYD2, GALC, GHR, GINS3, GOLGA8H, GRB14, GSTA4, GUCY1A1, GZMA, GZMK, HAL, HELLS,
HERC5, HOPX, HPGD, HS3ST1, HSPA4L, ICAM2, IDH2, IFI27, IGF1, IL13RA2, IL1RN, IQGAP2, ISLR, ITGA4, ITGA6, ITM2A, JPT1, KCTD12, KLK2, KLK3, KRAS, KRT13, KRT14, KRT16, KRT17,
KRT6A, LPAR6, LUC7L3, LY6D, LYPD3, LYZ, MAFB, MAGT1, MAOB, MCM6, MELK, METRN, MGP, MORC4, MOXD1, MPDZ, MSMB, MTUS1, MX1, MYBPC1, MYLK, MYO5C, MYRF, NAA15, NAAA,
NDNF, NID1, NKG7, NKX3-1, NPAS2, NPY, NREP, NRIP3, NUDT11, OSR2, OXA1L, P4HB, PALMD, PDE10A, PDLIM3, PEBP1, PEG3, PGAM1, PLBD1, PLSCR4, POLE2, POLR3B, PRF1, PRKACB, PSD3,
PTGER2, PWP1, RAB11A, RAB40B, RAD51AP1, RADX, RAPGEF5, RCAN2, RELN, RFC2, RFC5, RNF167, RPP40, S100A12, S100A7, S100A9, SACS, SCML1, SCML2, SERINC5, SERPINA1, SERPINA3, SERPINA5, SERPINB3, SERPINB4,
SERPINB9, SFN, SLPI, SMARCA1, SMS, SPARCL1, SPON1, SPRR2B, SRC, SRP54, STEAP1, STK10, SYNGR2, TACSTD2, TARP, TBC1D4, TBCB, TCF7, TDO2, TFPI, TGFBR3, THSD7A, TIMM17B, TM4SF4, TMEM47,
TMPO, TMSB15A, TNFSF10, TRH, TSPAN12, TSPAN13, TSPAN6, TSPAN7, TSPAN8, TSPYL5, UBR7, UGT2B4, UNG, VCAM1, VNN1, VPS13C, WDR47, WWTR1, XCL1, ZEB1, ZMYM1, ZNF185, ZNF217

Down-regulated or lower (247):
TIMP3, REG3A, PGAP3, TALDO1, CHI3L1, SYBU, OLFM4, EFNB2, ARNT2, E2F2, JUND, SLC2A5, EPS8L2, PPBP, RABGAP1L, CCNB1, ID1, MAGEA3, TNNT1, TNIP1, PAK1, DHCR7, VIL1, GDF15, RCAN1,
GREM1, PLEKHB1, XYLT1, MMP3, ZG16, LITAF, AKR7A2, ADM, AAMDC, POU2AF1, NFIL3, TREM1, ARHGAP44, CAPG, PCSK1, CHD7, GTPBP8, MS4A12, TSC22D3, TIMM9, EPAS1, PAEP, CDV3, MYB, TIMM22,
RBM34, ISG20, ORAI3, RASGRP3, CSF2RB, PTP4A1, KCTD14, TPP1, USP7, LXN, ITIH5, COL11A1, LMO3, PAX5, TFF3, NPC1, PAN2, APBB2, PYCARD, TCL1A, AREG, MCF2L, AOC1, NPC2, GNAS,
STC2, BASP1, PCK2, MEP1A, LOXL2, MRPS2, TNC, EIF2S2, REG1A, SOX11, CEBPB, PRSS8, MAST3, GUCA2A, KIF1A, STC1, FABP1, HERPUD1, RSL1D1, GGH, CEACAM5, CXCL8, TENT5A, TPBG, SERPINE2,
SH3GLB2, SLC5A6, MKNK2, CADM1, MSMO1, RBM38, MICAL2, SLC9D1, SCARB2, ARL4A, EPN2, TFPI2, GDE1, KRT8, OSBPL10, PEG10, BCAS4, SATB2, CD44, CD40, BRINP1, UGT2B17, NR4A2, NXPE4, TUBB2B,
WIPI1, VPREB3, CHGA, SLC67A1, CLDN3, CHAC1, LEFTY1, SLC3A2, CPA3, NPTX1, CCL11, ATP6V0A1, MAP1LC3B, DDIT4, PIGR, PTGS2, RRS1, SELENBP1, BMP7, IFITM1, ARHGEF18, EIF1AY, IDI1, GRIA2, EIF2S3,
MUC2, EIF5A, MFAP5, TKT, CDC20, ADAMDEC1, SQSTM1, CD79B, SLC16A1, CD55, HMGCS1, CEACAM7, TMEM158, NACC2, RTN3, CDKN1A, SLC26A3, PCP4, ASS1, PIP5K1B, BPIFA1, CTSZ, CLC, SPINK4, CD177,
SPOCK1, FTH1, RNF114, PLCB4, PCK1, KRT19, OSER1, CEMIP, SCD, SIRT3, DDIT3, ATP6V1D, TLE2, TCEA1, EVI2A, NTRK2, EHF, MS4A1, MMP12, MXI1, POSTN, HSPA8, LOX, CLIC5, JCHAIN,
CHGB, CLNS1A, PCDH9, OBSL1, SLC7A5, HSD11B2, GPNMB, SLC7A8, MT1X, CLDN7, POLR1D, TPCN1, KRT18, KRT20, SPINT1, IL6, RUBCNL, PRR7, THY1, CDX1, ALG8, APOBEC3B, ABL1, PMEL, IRS2,
PTTG1, SULF1, EDN3, TXNIP, CDH17, TRIB3, CXCR5, ASNS, ANKRD10, RTN2, RASSF4, CA4, MAB21L2, GPA33, ASPH, TFF1, FAM13A, SERPINH1, CEACAM1, F3, DHRS11, PPP1R14D

Set: Flurofamide
